LJP009 MCF7 24H-KIN001-055-3.33
Homo sapiens, Enrichr library LINCS L1000 Chem Pert

Set type: genes differentially expressed after treatment with a drug or compound
Resource: https://clue.io/

Up-regulated or higher (31):
ABLIM1, ATP6V0E2, CAMK2N1, CCDC86, CLU, COL4A2, CRYBG1, DEPP1, DIO2, EMP1, GABRP, GCLC, GJA1, GRIA2, KRT6B, MMP7, MYO6, NAT1, RARRES1, RASGRP1, SERPINB2, SLC15A2, SRC, TMEM176B, TNFSF10,
TRIM16, TSKU, TXNL4B, WFDC2, YWHAE, ZEB1

Down-regulated or lower (19):
- AHNAK2 (AHNAK nucleoprotein 2)
- C14orf132 (chromosome 14 open reading frame 132)
- CYTL1 (cytokine like 1)
- IARS2 (isoleucyl-tRNA synthetase 2, mitochondrial)
- IDH2 (isocitrate dehydrogenase (NADP(+)) 2)
- IGF1R (insulin like growth factor 1 receptor)
- MAN1A1 (mannosidase alpha class 1A member 1)
- MFAP3L (microfibril associated protein 3 like)
- NLRP2 (NLR family pyrin domain containing 2)
- OGT (O-linked N-acetylglucosamine (GlcNAc) transferase)
- PRSS3 (serine protease 3)
- PRUNE2 (prune homolog 2 with BCH domain)
- RBMS1 (RNA binding motif single stranded interacting protein 1)
- RGS4 (regulator of G protein signaling 4)
- SERINC5 (serine incorporator 5)
- SMC1A (structural maintenance of chromosomes 1A)
- SST (somatostatin)
- STAT1 (signal transducer and activator of transcription 1)
- TM9SF2 (transmembrane 9 superfamily member 2)
